Organism: Homo sapiens
Source: Harmonizome dataset Sci-Plex Drug Perturbation Signatures
Set type: drug perturbation
Association: gene-drug perturbation associations by differential expression of gene following drug perturbation
Measurement: gene expression by RNA-seq

Increased expression (500):
CPED1, ZMYND8, PRKCB, FAM222B, SLC25A37, AFG2A, SFMBT2, HBG1, MARCHF3, PICALM, ZZZ3, LDLR, ARL15, NFAT5, RUNX1, USP15, CELF1, PLEKHA5, ACTN4, IARS1, UBTF, ICE2, POLR1A, NBAS, ADGRV1,
FGF13, NSD2, UBE3C, NFIA, KMT2C, PACSIN2, KLHL23, TRIM27, ELP4, MBNL1, UBA2, PIK3CB, ZCCHC7, ARHGEF12, ARHGEF2, MLLT10, KCNQ5, FAM13A, NASP, TSEN2, SRBD1, DARS1, EPRS1, USP3, NCALD,
HERC2, PUM1, TOP2A, PIAS1, METTL2B, AKR1A1, ABCC4, ZRANB3, CDKAL1, RAP1B, EDARADD, DBF4, MED13L, NMU, HSP90B1, RPL23A, TFR2, DIP2B, CCT3, CORO1C, TUBA1B, CEP350, GALNT2, BTBD7, ENSA,
SATB2, TFRC, BRCA2, SETD5, HIP1, NUP160, ALDH1A2, TAC4, VRK3, POLA2, BRCA1, TAF1D, MAP4, AVL9, VIM, FLOT1, ARID1B, SREBF2, PRIM2, PPP1R12A, SERBP1, DOCK8, ADARB1, MFSD12, ASH2L,
RNF111, ATXN7L1, ATG7, PMEPA1, POTEF, RPL14, SMG6, AZIN1, SSBP3, CTNNAL1, KIF13A, CCAR1, TMEM123, G3BP1, SKI, TCF12, USP7, NCOA6, SMARCC1, GRIN2D, CDH12, ARFGEF2, PKN1, WSB1, NPLOC4,
GAPDH, NIBAN1, PIGN, VPS13D, JARID2, GNPDA1, GDA, MICU1, PFN1, BRAF, PPP2R5E, PUS7, ATAD2, RNF38, STRN, UTP20, CBFB, AP3D1, AP3B1, PCDHB16, PHF14, PRMT3, FAM117A, PGRMC2, NR2F6,
GATA2, ATF6, AURKA, MPP2, FBXO11, EEA1, TJP1, DAND5, EGFL7, SASH1, SCAF8, STON2, ZFC3H1, ZEB1, MYO16, SLC35E1, ADNP, EIF2S1, MTR, XIAP, RAI14, SH3BP5, BOD1L1, ATP6V1A, COMMD10,
HDLBP, CPPED1, TUFM, PPIA, MTHFD1, LEF1, QRICH1, TMED10, CASS4, NEBL, ELK4, INSIG1, GSTK1, NSRP1, PTP4A2, FLT1, TBC1D14, SMG9, PABPC1, PTPN4, DENND1A, TMOD1, EIF2B3, THADA, SLC25A16,
SLA2, ANKRD12, HNRNPA1, WNT5B, DIAPH3, RCSD1, STIM2, IKZF1, KPNB1, NSD3, ZNF652, CSNK2A2, PHIP, XPO1, CDC42, EGLN3, EIF3A, EXOC3L2, CCT2, DRC8, TMEM41A, SRPK2, JAK2, AEBP2, AP1G1,
CRADD, FGGY, KAT6B, APTX, AGO2, HMGA1, ATP5F1A, SKIC3, SAE1, DCAF7, KIF13B, ITSN2, RNF149, BCR, ST3GAL2, FKBP15, CNTRL, TRAPPC12, CREBBP, SCFD2, RELN, SLC25A5, EXOC6, RAD18, PLA2G12A,
NAF1, ELAPOR2, TPX2, GBE1, TATDN1, MRPL13, LCLAT1, LMBRD1, USO1, FARP2, SCARB1, ZFPM2, BUB1B, KIF15, NRIP1, GPC5, KMT5B, POLR3B, SFPQ, SCN9A, CDC16, PITX1, SLMAP, YWHAE, RIOK3,
STAU2, PPP4R2, IMMP2L, ZFAND6, PRKAA1, DTL, CR1L, YWHAB, UGGT1, UNC13D, PDIA3, GABRG3, PCMT1, CCM2, DDB1, NUP153, UQCC1, KIAA0753, CSNK1G2, ABHD18, BRIP1, EEF2K, RRBP1, MTO1, NOTCH1,
YWHAZ, SLC3A2, SNRNP40, KDM4C, AATF, DCTD, ZFYVE16, NACA, TENT2, PRKRIP1, TAOK3, MARCHF7, PRNP, HUWE1, TWSG1, ZNF346, PTPN12, MITF, FAM184A, HMGB2, SLC35B4, CCNI, ITGB1, MEIS2, TMEM120B,
ESRRB, FARSB, PHACTR2, MSR1, CAPN15, SLC2A13, ZEB2, ZRANB2, ERBIN, IL6ST, ANAPC10, CAVIN1, DYNC2I1, TYW1B, NCAPG, CEP135, PIGL, LDHA, FNDC3B, CMIP, ACSL3, VKORC1L1, SLC39A14, MCTS1, CASC3,
EXPH5, ARHGEF11, PCLAF, RPS9, SETD2, RNF181, RHOQ, GALNT1, HMGCS1, PRKAB1, ZNF791, SH3GL1, ST6GAL1, AK6, LRRC28, DENND5A, WDR13, WDR4, TNRC6A, MCUR1, PFKP, BLVRB, FAM178B, GABPB1, SNX14,
TMEM131L, PDS5A, HFM1, SEC62, TTF1, CARHSP1, AGO3, KIF18A, GTF2H3, IL16, RPL39, STK17B, ARHGAP12, YARS1, NPR2, AP3M1, ERC1, SCG3, ADGRL1, TBL1XR1, MARK4, DHX36, UCK2, ABI1, METTL8,
UBAP2L, DUT, RSRP1, PPIL2, RPF2, PRKAR2B, MYO19, PBK, UBE2D3, HSP90AB1, LDHD, STX2, NAE1, LARP7, SPAST, NSMCE2, UROD, SERPINH1, RCOR1, ECI1, SOD2, TMEM182, DPH6, CPSF1, RTTN,
RAI1, ARFGAP2, IMP4, RNASET2, AARS2, H3C4, ACBD6, TMT1A, TCERG1, GABRE, TMEM131, OTUD4, RTCB, GPAT3, ENOSF1, STAT3, ARHGAP42, LIMK2, NUP37, SMARCC2, SLC44A5, ELF4, PRMT7, EIF3E, VPS35L,
BTAF1, PSMD4, SPATS2L, POM121C, COASY, RNGTT, SEM1, KCNMB3, SSBP1, ACVR1, ANTXR2, PPP2R2A, TYK2, DDX56, GRIK1, CAP1, NCLN, PDZD8, RPL37, RPL7L1, CYBC1, CTPS1, NDUFS1, URB2, TCEA1,
NIP7, EYA3, PPP3CB, GAK, EPC1, POC5, PRPF8, EDC3, NUP43, WAPL, EML4, FUBP3, NGLY1, MARK3, PACRGL, TXNIP, XPC, HIBADH, ABHD5, BCLAF1, ACLY, RBMX, HCFC1, KDM5B, OXNAD1

Decreased expression (500):
MACF1 ABL1 SMYD3 CALU ASH1L AGAP1 ITFG1 BMP2K ARID4B CHD9 ACACA SRSF4 CD2AP ZNF609 SLC39A11 LTBP1 VAPA SRPK1 FOXK2 SLC2A3 CCNY PPM1E PKN2 NCAM2 MKLN1
TNIK PTK2 AIG1 GNGT1 TET1 RPS8 IGF2BP3 TSLIG1 TPR SSH2 MED13 MAP4K3 CARD11 CUX1 TNRC6B ATP6V0E1 SOX6 MLXIP NIPBL DCP2 CCDC57 HECTD1 ANKRD27 MCPH1 CTBP2
DNM2 P4HA1 KNTC1 ZNF83 GMDS GSK3B TTBK2 CRKL KIAA0319L KATNBL1 CDC14A LRBA CLOCK ST3GAL3 SGMS1 AAK1 CCDC88A LIMS1 USP48 RFX3 YES1 GPBP1L1 TBCE GTF2IRD1 EIF4G3
KANSL1 RPS19 BRD4 CNKSR3 ZNF292 ATF7IP2 ETV6 MAN1A1 UBAC2 HBE1 DDX50 SYNJ2 MMAB SEC31A PCDH9 LTN1 FAF1 VPS13A AP2B1 CBL CANX RNF19A RBM25 ENO1 SLC7A1
SLC20A2 RAB11FIP1 TOPBP1 SLC38A1 ACSS2 HNRNPUL1 RORA ATP2A2 EXOC2 NCOR2 CAPZA2 NAV1 ARHGAP18 POLG2 PTPRJ VWDE VPS54 RDH11 KIF4A DLGAP3 CCND3 ATP2B1 TOR1AIP2 RHOA OSBPL8
CDC27 TESK2 PRRC2B RBL2 ACYP2 KAT6A RBM33 MLLT6 SMAP2 ZDHHC14 HSPB1 ROCK1 RPL27 CYRIB RACK1 CDC42BPA DIP2A PRKCA OLA1 BSG NRF1 SMAD2 ZNF445 KNL1 FTL
HSPA9 STAU1 MOB3B ANKRD11 KLHDC10 TNFRSF10A LARS1 SUCLG2 LMAN1 USP24 MARCHF6 MEF2C PHF21A GSTO1 ZNF654 TEAD1 HNRNPM STIM1 EIF4G1 SEPTIN11 CREB3L2 EPB41 SETD3 CDK13 PELI1
SSR1 BHLHE40 DBT ADGRE2 PRKDC PRKCSH GART RPL28 CHORDC1 MYDGF INTS6 HBG2 NPC1 PPP3CA IFT25 UBR2 MPC1 AKAP11 KDM6A UBE2G1 LMBR1 TRIM56 EZH2 NCOA4 OSBPL3
USP49 HNRNPR TGOLN2 SORT1 CTSD PPM1G COA1 PPFIA1 RNF168 AFF1 BMPR2 SPTBN1 TRPC4AP PPM1D ANKRD13C USP33 KIF5B RPS5 RPS2 CDCP1 TLK1 DMD NR6A1 PPP2R5C PAXBP1
CTDSPL MTCL2 DLG1 ASPM RPS11 EXOSC7 THRAP3 CHD8 TMEM165 PDSS2 RNF217 EMP3 PEAK1 PPA1 GPATCH8 KANK2 BNIP3L SLC25A17 GON4L ATP6V0A2 EIF4E ATXN10 MCU UIMC1 RPL6
EXT1 DMTF1 RPS7 UBE2K MORC3 UBR1 SOS1 LRP5 USP37 GPD2 HAT1 ATP9B USP34 CEP85L CMTM4 PHGDH TAB2 UCHL5 GFOD1 ABHD2 ASAP1 RPS12 NDC1 MRPL1 CBX1
CEP170 RHOT1 PLCB1 TAPBP ARHGAP17 MRTFA DDX6 GOLPH3L FAM193A RARS2 KRI1 SLC33A1 MED12 PSME4 DHCR24 NUBPL ATP6V0A1 ATG4C PRKCI AHCYL1 LMNB2 SLC25A1 UNKL ITCH ATP5MC2
PUS7L MAP1B WDR36 CREB5 FAM135A B3GALNT2 NUFIP2 METAP1 BBX SEC24B P4HB IMMP1L UTRN OTUD7B FOXO3 USP6NL LARS2 SMC1A CSPP1 SLC2A1 OPA3 RPAP2 HAUS6 HECTD4 MAP2K1
MRPS25 SYNRG NVL EIF5B CTNNA1 COTL1 CENPF KDELR1 POGZ PHF20 N4BP2L2 MYH10 TRIM44 SH3D19 GFPT1 CORO2A CLTCL1 TNRC6C FAM13B RPS18 ABCA3 STK4 TMEM63A ACSM3 RSRC1
NME1 NPL FAM168B PPP1R14C ALDH1A1 SEMA4B FBXO22 EXT2 PPM1B PROS1 WDR45 YME1L1 MOB1B FLNC NF2 ROCK2 ZFPM1 IPMK GDI2 PARN PKM ANKS3 UBE4B PRPF40A PPP1R10
TAOK1 CLASP1 BTNL9 ST7L RPS6KC1 TMOD3 PCNT CERS6 GNAQ ANXA4 ATP6V1D NUMB NF1 FOXK1 HNRNPU NDUFAB1 R3HDM1 SQLE UBN2 SEPTIN9 PSPC1 BRCC3 GTF3C1 FBXO17 CEP104
CCNL2 RPS28 NSUN2 EPHB6 GNB2 TOM1L1 NFYC COXFA4 DEPDC1B DESI2 PTPRC PPP5C PKIB EIF2AK2 GPATCH4 SF3A3 ANAPC11 TMEM209 PPP4R3B GLB1 FLVCR1 RC3H2 CFAP44 DTNBP1 GOLGA4
RSL24D1 CTDSPL2 USP47 FTO PIKFYVE RAB27A ZNF706 POLR3E DDX46 CAMTA1 NPTN JADE1 MICU2 ATE1 PALB2 CDAN1 SMAP1 CENPC ITPR3 GPHRA MYO9A SQSTM1 ABCA7 COG5 TRPS1
SEC23IP UTP6 TMEM181 RBM6 KDM4B PDE3B RPS27 TLE5 SIPA1L3 DDHD2 PPP1R13L BMAL2 TFF1 BST2 GNPTAB CELSR2 EHBP1 MMS22L TIMELESS PDCD10 ZNRF3 RYR1 SPRED2 ERO1A SLC35D4
CBFA2T2 LPGAT1 MAN2A1 AMOTL1 RPSA PSMC4 SCFD1 TET2 UBE2D2 SMARCA2 CDK7 HMBOX1 CLIC4 HSPA5 PIP4K2A NEB STRIP2 GCLC FBXL20 MYB KYAT3 FXR1 KDM1B MRPS27 ARIH2

Set: K562_Lenalidomide_10nM_24h
Lenalidomide 10nM perturbation in K562 cell line at 24h timepoint (Sci-Plex)
